GSE217115_2_v_5_alectinib_mouse
Mus musculus (genes given as human orthologs), Harmonizome dataset RummaGEO Drug Perturbation Signatures

ea2 dmso cell line eml4 alk control time day vs ea1 alectinib cell line eml4 alk 100nm time day (RummaGEO, )

Study: GSE217115
Link: https://rummageo.com/term-search?q=GSE217115
Set type: drug perturbation
Association: gene-drug perturbation associations by differential expression of gene following drug perturbation
Measurement: gene expression by RNA-seq

Increased expression (1234):
FRS2, TLN2, JAK1, SMOC2, FTO, ROBO2, FAM107A, KHSRP, CDH17, CIB1, IL6ST, MMP28, PLXNA2, BDH2, PGCKA1, CACNA2D1, USP25, C11orf96, CHMP3, SEMA3A, RPLP0, ATG9A, DEPDC7, KRABD3, PPFIBP2,
TP53I11, ZNF362, PALMD, GRB7, SMPD3, XDH, FOXN3, KCTD15, MSI2, EEF2K, ADAMTSL3, PCDHGB1, DHX57, RNF180, KCTD7, CABLES1, SPON2, SLC26A2, TNRC18, CISH, PPM1H, PSEN2, EXOC4, MPPE1, CFL2,
STAC, ATP13A3, CCN5, TM9SF2, ABHD2, DUSP13A, DAAM1, AP1G1, NXF3, LYSMD4, MTCL2, NCSTN, NKX2-3, CDON, SLC40A1, IL7, CCN4, DDT, IRX1, ITGB1, LRFN3, INTS6L, CRLF1, NOTCH2, CARMIL1,
BDNF, SSBP3, ZFP28, SLC31A2, TMEM44, STMP1, PRR13, TAX1BP3, MTMR9, MKRN3, CPEB2, GLIPR1, TFCP2L1, GLTP, CHSY3, TSHZ2, MGMT, BAG3, GOLM2, CFB, ZNF354C, NUDT16, CDHR5, ITPKB, LAPTM4A,
PWWP3B, HECTD3, ZMAT3, ANO6, TRPM5, NIBAN1, SLC17A4, LRRN1, ECH1, TEP1, LGALS9, LGALS2, PHC3, AMBP, CPEB1, CERS6, AP2B1, HSD17B4, TFPI, VSIG1, HECTD4, NUDT7, NGLY1, RAPH1, SLC27A4,
LUZP1, SMIM10L1, WDR81, WFDC1, CHPT1, MPP1, PRKAB2, ULK2, CAMSAP3, CSRP1, ATP11A, DYNC1LI2, IFNGR2, CLOCK, HEMK2, TBX3, PLCD1, MSRB1, TSPAN6, CDKL5, TLCD1, HFE, ARFGEF2, DDAH1, SLC39A11,
SAYSD1, PTGER4, ERCC5, ST6GAL1, ASB1, MAOA, IQGAP1, SLC9A1, RAB3IL1, RAF1, ATXN7L3B, ACAA1, RET, LMO1, FOXP1, SMAD9, MPG, ZNF606, SERINC2, GPER1, SH3TC1, CELF5, AKAP9, ZFP2, COLGALT1,
EBF1, NREP, TMEFF1, DEPP1, KIAA0513, ATP6V1E1, CD2AP, APBA1, LTBP1, GNA14, LRRC61, CDS1, DCAKD, DSEL, CDH9, MICALL1, CYTH1, TMEM267, MSX1, IRX2, IL5RA, VASN, DOK7, CDC42EP2, KCNS3,
CALML4, SACK1H, EIF4G3, RASGEF1B, LAMC1, SEC14L2, ATP2C1, KIF7, MAP1LC3B, WFS1, KANK2, IRAK2, SCARA3, SVIP, AHNAK2, EDN2, ELOVL7, GRK5, IHH, SH3BGRL, NFKBID, KCTD1, B3GNT3, ACTG2, ISOC1,
IDUA, FURIN, TPK1, CDC42EP3, SMPD1, NEURL1B, PPP1R9B, BIRC6, KMT2C, PAQR8, ITGA5, PALM, PPP1R13B, ZNF32, SLC67A1, SPATA2L, ALB, DEF6, SULT1B1, BCL9L, COLGALT2, SLC35A5, STK38, CNN1, SALL1,
ARHGAP42, CIDEC, TIGD5, GNA11, CPED1, VPS53, FLNB, LRRC32, SSPN, ELMO1, COMMD3, LIMA1, TGM5, NDUFS5, FBXO8, ERBIN, HOXA3, RXRA, FAM114A1, PHLDB2, GATA6, SNRK, CPEB3, ARHGEF19, CPOX,
ADAMTS6, GALC, RBL2, C2CD4C, JAM2, BMF, PLEKHA6, ADCY1, MBTPS1, MAP7D1, EVI5L, SOX11, CRYAB, ARL6IP5, PCCB, EBF4, ZNF804B, LRRC75B, MYO1C, RGMA, NIPA1, CDX2, FBLN2, TCF25, MYCN,
GPC1, PDHX, ACP2, MKRN1, STAT1, REST, DYNC1I2, FOXF2, PRRG1, PCDHB2, ZHX3, CNN3, SULF2, SLC35F5, TFAP2A, CRYBG1, RANBP6, MPC1, FYCO1, SCN9A, MGST1, CTSH, NKAIN4, TIGD2, SLC12A7,
IGFBP7, CSRP2, NEBL, KCTD10, SLC5A7, SLC52A3, TPM4, TCF7L2, ZBTB7C, KAT2B, GNGT2, ADAM10, SFT2D3, ABCG8, NMNAT3, THBS1, ERLN, GRAMD1B, ZMIZ1, GLYCTK, CAPN2, MCAM, CYB5R3, WSB2, TRIM68,
TMEM150A, YIPF1, KIAA1191, PAPSS2, IL1RN, IL17RC, IGF2, CELSR1, IREB2, HDHD5, GAB1, DIPK2A, HEG1, ZC4H2, NFIX, ABCC6, SIDT2, CDHR1, TMIE, TMSB4X, CDC42EP5, SRRM4, KIDINS220, CYB5A, FZD7,
PATJ, CYBB, SMIM31, MYL9, GPC6, DNPEP, RGS4, HADHA, COL4A1, TMOD3, DDR1, CRISP1, HGSNAT, NUDT14, VNN1, SPTBN2, GULP1, NUMBL, CBR4, GPR39, L3MBTL3, KIFC3, AFAP1, P4HA3, HERC2,
KCNC3, COL4A2, VAV2, TOM1, C1orf198, MIMS2, ZC2HC1A, SAMD9L, ZNF503, STEAP4, CPPED1, AKAP13, S100G, SSBP2, SELENOI, CP, MYO15B, ADCK1, MBP, B3GLCT, TIMP2, RIGI, PNP, PCDHGB4, CLIC6,
PLEKHA1, LRP3, ARRB1, ABCB9, EFNB1, YPEL5, SPAST, NOL3, MYZAP, SORT1, IDS, STAT5A, FZD1, LURAP1L, ANKS4B, PLEK2, ELOVL5, HNF4A, CCN2, FBXW9, CDC42BPG, NPDC1, LIPA, ACTR3B, BCL11B,
HGFAC, ZNF512B, LRBA, FBXO32, MTAP, EDEM3, SYT13, TMEM176B, CHN2, SUSD6, GDE1, PGRMC1, EDEM1, ABCG2, CLSTN1, HERC3, STRN, RAB32, CDC42BPB, CPT2, MLYCD, ACOX1, RAB11FIP2, FNDC3B, MYORG,
EXT2, NOS2, FES, IDH1, EPHB3, NEU2, PLEKHA7, SLC49A4, NARF, WTIP, CALM2, GGT1, NACAD, TAP1, SLC7A7, HOXA2, CHI3L1, PDPR, FZR1, SRGAP1, LDAF1, TNS4, ZNF821, MXD4, DAG1,
CNTLN, KCNA6, PDE4D, CREB3L1, COP1, DSC2, PDE8A, H2AC25, MB21D2, ELF3, NACC2, CXCL16, TMEM176A, RHOB, DNAJB2, NCMAP, ACY3, TTC28, PKHD1, PMEPA1, CDADC1, TMEM38A, PDGFRB, PDZK1IP1, TMEM254,
ZNF618, ALDH4A1, RFLNA, ACADM, PDGFC, ZNF454, KBTBD11, MARVELD1, IFNGR1, NPEPPS, CHST12, HR, MEIS3, BMP5, PIEZO2, ATOH8, TLR2, OSBP, SELENOM, FOXC1, ZNF791, C6orf120, RNF170, TRIM47, PTMS,
FOXQ1, LEPROT, HSDL2, VMAC, EPN3, LGALS3BP, TFR2, CNP, CACNA1B, TMEM43, PACS2, TMEM167B, LRP10, LAD1, STON1, NLRX1, UNC13D, CEP350, UGP2, RASL11A, GSE1, PDZD4, ETNPPL, SERINC1, CPLX2,
CLN5, MLPH, FAR1, ST3GAL5, MYLK, MYO10, ANG, SHTN1, MMP14, MACO1, CTTNBP2, BCAM, MOB3B, CD151, MEIS2, CMPK1, TJP3, ANXA4, EGLN1, ARL14, SLC26A1, SYNRG, CPN1, LRRC1, NES,
HS3ST1, KRT8, SEL1L, PLEKHM1, CARD14, PINK1, VSIG10L, RPS7, FAM3C, SPRTN, C8orf48, ZNF282, ABCA9, LRRC66, KDELR1, HABP2, PCDH7, PCBP4, CLCN3, C1orf116, UNC13B, HERC1, RPL34, EVL, GNAQ,
PERP, CYP26B1, LGALSL, ELAVL2, MYO6, CLIP2, SMIM40, SIAE, FBXO2, ADCY9, PTP4A3, FSTL1, DMRTA2, ITGB5, OPHN1, TSPAN8, HMGCLL1, GOLT1A, MRGPRE, CREBL2, TMPRSS2, OS9, CDYL2, INKA2, CALD1,
TMTC2, LRRC8D, EPB41L2, FOXD1, CYTL1, NCAM1, TRIM7, RAB30, EHD2, PLEKHG2, MAPKAPK3, PDE10A, TSEN34, IKBKG, NPR2, CLSTN2, MYH9, FBLN7, RILP, CRK, FADS3, SLC35F2, LY9, PCDHB14, NFKBIZ,
SACK1B, HPS5, PKD2, PCDH19, TMEM106B, IFIH1, GHRL, MYO7A, TKFC, IL22RA1, LGR4, PODXL2, GPRASP3, SGK3, DCUN1D4, SCAMP5, GNPTG, ARMCX2, ZNF354B, GIPC2, LMF1, MIP, RNASE4, TBC1D9B, CDH5,
AUTS2, CD24, MID2, MYO7B, PLCL2, PIPOX, TIMP3, PLXNB2, CD80, TCEANC2, NOSTRIN, CLRN3, TBC1D2, SEMA6A, FBXL16, C3orf70, TMEM59, GNG12, ABI3, MAP3K1, FHL1, TNKS, ZMYM2, MYH11, PIK3C2B,
CHSY1, ZNF22, SDSL, MAFB, PKLR, CHD9, EXPH5, CXCL12, SORL1, ACADSB, MAN2B2, CAPN3, PLCB1, CYB561A3, ACVR2A, CDH11, APOB, TINAG, ATRAID, ZBTB46, VCL, SLC36A4, VAMP8, UBR1, MAF,
CROT, TMEM14A, PARM1, CHRNA1, SH2D4A, FAAH, PRCP, EXT1, SLC43A2, CMIP, SNN, HSBP1, CDKN1B, NIPSNAP2, TCP11L1, EPHB2, C1orf115, PCDHA9, SLC4A4, PYGB, TOR1AIP2, GCLC, CFAP68, AHCYL2, PCSK5,
SH3GL1, PARP11, SLC38A10, STARD10, KIF13B, CH25H, SCARB2, LPCAT2, CBLN3, DIPK1A, MTARC2, FOSL2, CHFR, TOB1, TWIST2, APBB1, ZBTB47, HSD17B14, GPATCH1, MASP1, DGLUCY, EVC2, EPCAM, ANO3, FBXO44,
CYP2S1, PDGFD, GNG11, AP3S1, GFRA1, SUN2, PCBD1, RGN, H6PD, RTN4RL1, SAMD14, SBK1, COL27A1, SDC1, SMARCD3, ATP6V0E1, SYTL2, TNFRSF1B, MMP2, CAST, CRIP2, INSYN1, CPT1A, ZYG11B, TRIM16,
TLCD3A, KRT7, GALNT2, BMP1, SEMA5A, NCOA4, SELENOP, RHOBTB1, GBF1, KBTBD7, RNF125, PCM1, ETV3, ADAM19, RAB3D, NRP1, CD1D, GYS1, ONECUT2, COPA, CUX1, SKI, WLS, RPL29, PEAR1,
AGA, GRHL3, VDR, CD81, HSPB8, CREB3, ENAH, ZC3H12A, SLC17A1, WNK4, ADCK2, TULP4, TET1, DMTN, LDB3, KLC1, PICALM, UNC45A, BORCS5, SLC24A2, STAT5B, RAB38, ZIC2, SLC6A6, ENPP3,
ATAD2B, HEATR5B, AMFR, ASB2, RIN3, ZIC5, RSPRY1, ADGRG1, CLU, COL23A1, CRIP1, CTNNA1, NDN, EPS8L2, SHC2, SCAND1, TSPAN17, ABHD13, TRIM62, GPAM, NFATC1, PPP1R1B, LAMB3, MKNK2, SERPINE2,
NECTIN3, DSTYK, TGFB1I1, NRG1, ITGB4, OXR1, ADD1, FBXO3, CD109, CCPG1, TTYH2, ADGRL3, KIF1B, SLC24A3, EPB41L4B, FERMT1, BGN, SEMA3B, TLCD5, CGRRF1, IRGQ, SMAD6, ANPEP, SLC30A9, CRYL1,
TP53INP2, RFK, SLC6A19, SETBP1, PCYOX1L, SLC4A2, PARP3, ARHGEF16, TP53INP1, STAP2, CCDC126, PHLDB3, STAT6, HNF4G, PCSK7, CRLF2, ID2, SARAF, LRRC8E, HRCT1, PPP1R37, PRKD2, ADGRL1, GPR157, JAG2,
ARMCX1, LRPAP1, PRICKLE1, PARP14, CLIC4, LDHB, DCTN1, LGALS8, OSTM1, APLP1, DOK4, CLCN4, DFFA, PDE9A, CMTM4, ARHGEF1, GALNT18, ACAD11, SEMA3C, RXFP3, SULT2B1, TRIP11, DRAM1, HRH1, ATRN,
TACC1, GNAO1, ZNFX1, MYO18A, APP, CHN1, TMEM127, ZNF239, KLC4, CAPN5, TAF9B, GNA13, NR1H3, SERPINE1, RECK, PCDHB15, AQP1, HNF1A, AKR1E2, KDM6A, CTNND1, MYADM, HINT2, PLPP6, AFF1,
WWP2, SIRPA, EPS8L3, RNF122, HNF1B, DHRS3, SLC8A1, TMEM9B, BTBD1, INHBA, TMEM126B, HP, CTTN, PTGFRN, KLHL36, LENG9, KLHL18, MTUS1, LMO7, CCDC68, SMARCA2, PCDH17, CRIM1, NR2F2, AGT,
BLOC1S3, FOXF1, KCTD8, ARHGAP35, TLE4, KLHL38, COTL1, CDCP1, LONP2, GXYLT2, LAMP1, CHP1, SHROOM1, MPZL3, NAGK, PAQR4, TBCC, DPYSL3, KIAA1143, ATP9A, C6orf132, KCNJ8, COL5A2, ZNF827, SARDH,
AGPAT2, SLC9D1, GJB4, GNAI2, ARMCX3, AASS, ABCC5, ASPH, MORF4L1, KLHL13, HDX, PHLDA3, ARHGAP27, ZNF449, MICAL1, PIK3R1, MICU2, ZHX1, GPNMB, RNF128, JUP, LPIN3, OCLN, PCYT1A, TRIM29,
CIDEB, FEZ2, SGCB, FGF1, KLF3, RCN1, PTPRB, LLGL2, BMPER, PXK, DCAF11, RASSF10, JOSD2, UNC5B, PTPRK, SOX21, LAMTOR3, ZNF354A, PPP1R12A, EMC10, ATL3, CLMB, GPD1L, RNPEPL1, SEMA3F,
IGF1, PREX1, BICC1, ENGASE, ST3GAL2, PLXNB1, PRR32, CHP2, TMEM98, RNF19A, RND3, LCLAT1, RHBDL2, SERPINH1, SLC16A10, FERRY3, SGSM1, MALL, CNOT12, FERMT2, CLDN2, GC, C6orf118, PDE2A, LTBP4,
DMBT1, BASP1, CCNG1, NCOA1, F11R, BCHE, EPB41L1, FAM168A, RNF103, PFKFB2, WASF2, CRB3, IFI27L2, TNFRSF21, PTGS1, ZNF260, EIF4E3, FGFR2, PAFAH2, PAWR, PXDN, MYO1D, VPS13D, KCNJ2, PRDM11,
S100A16, MSRB3, ATP6V0D1, ACTA1, ZFHX4, B4GALT1, ARHGEF12, SULF1, PTPRM, PLAAT3, HS3ST5, MAB21L4, DUSP8, ACTA2, COL12A1, SULT1A1, BCOR, DYNC1H1, ESRP2, ABCD1, PALLD, CHMP2B, PTCH1, PGAP4, FAS,
MIF4GD, NTN4, FBXL3, JPH1, PRR16, CD34, YIPF4, ADAM12, HTR1D, EGFR, TCEAL8, KIF5B, STIM1, MMP15, GATA4, BKGD, TMEM86A, ARHGAP23, GLIS1, NEDD4, COBL, CENPB, NLRP10, DPT, BTG2,
PRAG1, NEDD9, ANKRD44, EIF2AK3, PARP9, VGLL3, LSP1, LSR, ACSL3, EPHX2, SH3RF2, SPTAN1, SAMD5, MARCHF2, ANTXR1, ADGRL2, FAM8A1, FZD2, PIEZO1, MYRF, RAB17, RNF130, LBH, ADK, NPR3,
DNMT3A, BCAT2, PHETA1, C11orf52, EIF2AK2, SLC25A16, ZDHHC7, EPHX1, TCF7L1

Decreased expression (1515):
AAAS, AADAT, ABCB1, ABCE1, ABHD10, ABI2, ABITRAM, ABTB3, ACAN, ACAP1, ACKR3, ACMSD, ACP1, ACSF2, ACSL1, ACSL6, ACTBL2, ACTR6, ACY1, ADA, ADAM22, ADAM8, ADAMTS14, ADAMTS4, ADARB2,
ADAT2, ADGRA2, ADGRG2, ADI1, ADIPOR2, ADISSP, ADSL, ADSS2, AEBP1, AFAP1L1, AFF2, AGFG2, AGK, AHCY, AHRR, AIF1L, AIFM1, AIG1, AK2, AK5, AKR1B1, ALAD, ALAS2, ALDH1A2, ALDH1L1,
ALDH2, ALDH7A1, ALG13, ALG3, ALK, ALKAL2, ALKBH2, ALLC, ALOX15B, AMIGO2, AMPD2, AMPH, AMTN, ANGPT2, ANK1, ANK3, ANKH, ANKRD28, ANKRD34A, ANKRD66, ANLN, ANP32B, ANP32E, ANTXR2, ANXA9,
AP1G2, AP1S2, AP4M1, APBB1IP, APEX2, APLN, APOBEC3H, AQP2, AQP3, AQP5, ARAP3, ARC, ARHGAP18, ARHGAP19, ARHGAP45, ARHGAP6, ARHGEF15, ARHGEF33, ARHGEF39, ARL3, ARL6IP6, ARNT2, ARPC1B, ARSJ, ASAP2,
ASB11, ASF1B, ATAD2, ATF1, ATF6, ATF7IP2, ATP10A, ATP23, ATP2C2, ATP5F1D, ATP8A1, ATXN7L2, AUNIP, AURKB, AZIN1, B3GALNT1, B3GALT1, B3GALT4, B4GALNT3, B4GALNT4, B4GALT3, BABAM1, BACC1, BACH2, BAG4,
BARD1, BATF3, BBS12, BCAS2, BCAT1, BCKDK, BCL2, BCL6B, BCLAF3, BDH1, BEND6, BIN1, BIRC2, BMAL2, BMP6, BMP7, BORA, BPIFB4, BRCA1, BRCA2, BRI3BP, BRME1, BTBD17, BTBD3, BUB1,
BUB1B, BZW2, C11orf24, C11orf65, C11orf97, C15orf62, C1orf159, C1orf21, C1orf216, C1QBP, C1QL1, C1QL3, C3AR1, C4orf46, C5, C7orf57, C9orf152, C9orf40, CA12, CA5B, CAAP1, CABLES2, CACNA1A, CACNA1I, CACNB2,
CACNG6, CACNG8, CADPS, CALHM2, CAMKK1, CAMTA1, CARNMT1, CASD1, CASP3, CASP8AP2, CASTOR1, CASTOR2, CBLB, CBX7, CCBE1, CCDC14, CCDC150, CCDC163, CCDC178, CCDC3, CCDC57, CCDC59, CCDC85C, CCDC88A, CCHCR1,
CCL25, CCL27, CCNB1, CCNB2, CCND1, CCT5, CD274, CD302, CD53, CDA, CDC25B, CDC25C, CDC40, CDC45, CDC7, CDCA5, CDCA7, CDCA8, CDIN1, CDK1, CDK20, CDK5RAP2, CDK8, CDK9, CDKL2,
CDKN2B, CDT1, CELF2, CELF4, CENPA, CENPE, CENPH, CENPI, CENPM, CENPP, CENPQ, CENPU, CENPV, CENPW, CEP112, CEP192, CEP43, CEP55, CEP57, CEP57L1, CEP85, CFAP20DC, CFAP298, CFAP300, CFAP45,
CFAP54, CFAP57, CFAP92, CGAS, CHAF1A, CHAF1B, CHCHD1, CHEK1, CHEK2, CHIC1, CHLSN, CHRNB1, CHST2, CHST7, CHTF18, CKAP5, CKB, CKS1B, CLCC1, CLDN1, CLDN3, CLDN6, CLDN9, CLEC4D, CLIP4,
CLN8, CLNS1A, CMSS1, CMTM6, CNOT10, CNPY3, CNPY4, CNTROB, COL11A1, COL16A1, COL1A2, COL24A1, COL6A5, COL8A1, COLEC12, COPS3, COPS6, COQ2, COQ3, CORT, COX17, COX18, CPNE2, CPNE9, CPSF1,
CPSF3, CPSF4, CPXM1, CRABP1, CRACDL, CREB5, CRKL, CRLF3, CRY1, CRYBA4, CRYBB1, CSF3, CSTF2, CTHRC1, CTNNAL1, CTSL, CTSZ, CWF19L1, CXCL17, CXCR3, CYC1, CYP19A1, CYRIB, CYTH3, CYTH4,
CYTIP, DACH1, DAGLB, DAP3, DAZAP1, DBF4, DCAF15, DCDC2, DCPH1, DCPS, DCTD, DCTPP1, DDX10, DDX11, DDX18, DDX27, DDX41, DDX56, DENND2B, DENND2C, DERPC, DESI1, DHDH, DHFR, DHPS,
DHTKD1, DHX40, DIAPH3, DIMT1, DKC1, DKK2, DLGAP1, DLGAP5, DLL4, DLX2, DMPK, DMWD, DNAAF10, DNAAF2, DNAAF3, DNAAF5, DNAH6, DNAI4, DNAJA3, DNAJC8, DNASE1, DNHD1, DNM1L, DNMT1, DNPH1,
DNTTIP2, DOC2B, DOCK8, DOK1, DPP7, DRC11, DRG2, DROSHA, DRP2, DTD2, DTL, DTNB, DTWD1, DUSP5, DUSP6, DUSP9, DYNLT2, DYRK3, DZIP1, E2F1, E2F2, E2F4, E2F5, E2F8, EAF1,
EBNA1BP2, ECPAS, EDA, EDIL3, EEF1E1, EEF2KMT, EFCAB7, EFCC1, EFHD2, EFNA5, EFNB2, EGFLAM, EHD4, EIF2B3, EIF2S2, EIF3D, EIF3G, EIF4E, ELFN2, ELK1, ELMO2, EMG1, EML4, ENKD1, ENO3,
ENOX1, ENSA, ENTHD1, ENTPD3, ENTREP2, ENTREP3, EPHA5, EPS8, ERC2, ERCC6L, ERCC8, ERFE, ERI1, ERICH2, ERN1, ERP27, ESPL1, ETV4, ETV5, EVI2A, EVI2B, EWSR1, EXO1, EXOSC1, EXOSC3,
EXOSC5, EXOSC8, EYA1, FAH, FAM111A, FAM169A, FAM185A, FAM199X, FAM204A, FAM216A, FAM32A, FAM78B, FAM81A, FANCB, FANCD2, FASTKD4, FAT2, FAXC, FBXL17, FBXO24, FCF1, FER, FER1L6, FETUB, FFAR4,
FGD1, FGF19, FGF7, FGFR1, FHDC1, FHOD3, FIBCD1, FIGNL1, FKBP10, FKBP11, FKBP5, FLNC, FLT1, FLT3, FLT4, FLYWCH2, FMNL2, FNBP4, FOCAD, FOLH1, FOSL1, FOXG1, FOXR2, FRMD4A, FSBP,
FSD1L, FST, FSTL4, FUT4, FXR2, FXYD5, FYB2, FYTTD1, G0S2, G2E3, G3BP1, GABPB2, GAD2, GADD45GIP1, GALK1, GALNT12, GALNT13, GALNT3, GALNT9, GAP43, GAR1, GAREM2, GARIN4, GAS2L1, GATM,
GBE1, GCAT, GCDH, GCG, GCHFR, GDNF, GEMIN2, GEMIN8, GFOD1, GFRA4, GGTA1, GID4, GINS4, GLI3, GLOD5, GLT8D2, GMNN, GMPR, GNAI1, GNAT2, GNB1L, GNG2, GNL2, GNL3L, GOLT1B,
GON7, GPC2, GPC4, GPR149, GPR153, GPR173, GPR75, GPR85, GPSM2, GPSM3, GREM1, GRHL2, GRIA1, GRM4, GSDME, GSG1, GSTCD, GTPBP1, GTPBP10, GTPBP3, GYPC, GZMB, GZMH, H2AZ2, HACE1,
HAO1, HAS3, HASPIN, HAT1, HAUS6, HAUS7, HBEGF, HDAC6, HDAC9, HDDC3, HDGFL2, HEBP2, HECW2, HELLS, HEXA, HGH1, HHAT, HHIPL2, HIRIP3, HMCES, HMGA1, HMGA2, HMGN3, HNRNPA3, HOMER1,
HORMAD2, HPF1, HROB, HS6ST2, HSD17B10, HSD17B3, HSF1, HSF4, HSPA12B, HSPA14, HSPA9, HTR2A, HTRA1, HTRA2, HUS1, HYOU1, ICOS, IDH3B, IDO1, IFT54, IFT57, IFT74, IGF2BP1, IGF2BP2, IGFBP3,
IGFBP6, IHO1, IKZF4, IL10, IL12RB1, IL13RA1, IL18RAP, IL1RAP, IL1RAPL1, IL2RB, IL2RG, IL33R, IL34, IL4R, IMP4, IMPDH2, ING5, INIP, INO80C, INPP4B, INSM1, INTS1, INTS10, INTS11, IPO7,
IQCB1, IQCN, IRF1, ISG20L2, ISM1, ISYNA1, ITGA4, ITGA6, ITGAE, ITGB2, ITGB7, ITIH2, ITLN1, ITPRID1, IVD, IVNS1ABP, JADE2, JOSD1, JRK, JUN, KANSL2, KATNAL2, KCNA4, KCNAB1, KCNAB2,
KCNB2, KCNH1, KCNK2, KCNK5, KCNQ5, KCTD4, KHDRBS3, KIAA0753, KIAA1328, KIAA1614, KIF18B, KIF22, KIF23, KIF24, KIF2A, KIF2C, KIF4A, KIF5C, KLF16, KLF2, KLHL22, KLHL32, KLRG2, KMT5A, KNSTRN,
KNTC1, KPNA7, KRT10, KRT27, KRTCAP2, L3HYPDH, LAP3, LAS1L, LAT2, LAYN, LBR, LCA5, LDB2, LEPR, LGI2, LHX9, LIF, LIFR, LIG1, LIN28B, LIN9, LINGO3, LONRF3, LOXL3, LPCAT1,
LRRC2, LRRC8C, LRWD1, LSM12, LSM2, LSM7, LVRN, LY6E, LY75, LYAR, LYPD6, LYRM9, M1AP, MAGED2, MAL2, MAN1C1, MAP2, MAP3K12, MAP3K13, MAP9, MAPK10, MASP2, MAST2, MASTL, MAVS,
MBD4, MBTPS2, MCC, MCCC2, MCM10, MCM3, MCM4, MCM7, MCM8, MCPH1, MCRIP2, MCTP1, MCTP2, MDGA1, MDN1, MED18, MED9, MEDAG, MELK, MEPCE, METAP1, METRN, METTL17, METTL22, METTL26,
MFAP3L, MFSD2A, MGLL, MIGA1, MILR1, MINK1, MIS12, MIS18A, MIS18BP1, MISP3, MLH3, MLLT3, MMACHC, MMD, MMS22L, MND1, MORC3, MORC4, MORN4, MPP4, MPP7, MRC1, MRE11, MRPL13, MRPL15,
MRPL22, MRPL28, MRPL38, MRPL39, MRPS18A, MRPS27, MRPS30, MRPS35, MRPS5, MRPS9, MSH3, MSH6, MSR1, MT3, MTBP, MTCL1, MTDH, MTFR1, MTFR2, MTHFD1L, MTMR2, MTREX, MTRR, MTTP, MTUS2,
MTX3, MUC1, MUC20, MUC4, MUTYH, MVB12A, MXRA8, MYBBP1A, MYC, MYEF2, MYG1, MYH10, MYL12B, MYO5C, MYOM1, N4BP3, NAA11, NAA15, NAA16, NAA25, NAALADL1, NADK2, NAF1, NALCN, NANS,
NAP1L1, NASP, NCAPD3, NCAPG, NCAPH, NCAPH2, NDC80, NDP, NDUFAB1, NDUFAF6, NDUFS7, NDUFV2, NEFL, NEK2, NEK7, NELFA, NELFE, NEMP1, NEURL1, NEXMIF, NFYB, NGEF, NGF, NHP2, NICOL1,
NIM1K, NKAP, NLRC5, NLRP12, NLRP3, NME4, NMNAT2, NMRAL1, NMT2, NOC2L, NOC4L, NOL10, NOL7, NOLC1, NOP14, NOP16, NOP56, NOP58, NOPCHAP1, NPC1L1, NPHP4, NPM1, NPM3, NPNT, NPTX1,
NPY, NPY1R, NR2F1, NRARP, NRCAM, NRG2, NRSN1, NRXN3, NSD1, NSD2, NSG1, NSL1, NSMCE1, NSMCE2, NSUN2, NSUN5, NTM, NUDC, NUDT4, NUP107, NUP160, NUP188, NUP37, NUP43, NUP54,
NUP88, NUP93, NXT1, ODAPH, OGFRL1, OGG1, OIP5, OLA1, OLFM1, OLFML2B, OLFML3, OR2W1, ORC3, ORC6, OSBPL5, OSR2, OTOP1, OTUD1, OXNAD1, OXSR1, P2RX7, P2RY12, P3H2, PABPC1, PACRG,
PAIP2B, PAK1IP1, PAK3, PALB2, PALS2, PANK4, PAPSS1, PASK, PAX3, PBX4, PCBP3, PCDH9, PCDHGC5, PCGF6, PCNA, PCNX4, PCOLCE, PCSK4, PCSK6, PCYT1B, PDAP1, PDE6B, PDK3, PDP1, PDPN,
PDSS2, PDXDC1, PDXP, PEA15, PELI2, PELP1, PEX3, PFAS, PFDN1, PFDN2, PFDN4, PFDN6, PFKFB1, PGAM5, PHB2, PHEX, PHF19, PHGDH, PHLDA2, PHLPP1, PIGA, PIM2, PIM3, PIMREG, PIN4,
PIP5K1A, PITX1, PIWIL4, PKMYT1, PLA2R1, PLAA, PLAC1, PLAU, PLB1, PLCL1, PLEKHA3, PLK4, PLTP, PLVAP, PMPCA, PNKD, PNPT1, POC1A, POC1B, PODNL1, PODXL, POLA1, POLA2, POLD2, POLD3,
POLE2, POLR1E, POLR1F, POLR2E, POLR2F, POLR3C, POLR3G, POMGNT1, PPAN, PPFIA4, PPID, PPIF, PPOX, PPP1R14C, PPP1R18, PPP4R1, PPRC1, PQBP1, PRDM5, PRDM8, PRDX5, PRIM2, PRKAR1B, PRKCB, PROB1,
PROCR, PROKR1, PRPF3, PRPF4, PRPS1, PRPSAP2, PRR11, PRR36, PRRX1, PRSS22, PRUNE2, PSAT1, PSIP1, PSMB4, PSMB6, PSMC3IP, PSMD4, PSMG4, PSPC1, PSTPIP1, PTER, PTHLH, PTPN5, PTPRF, PTTG1,
PTTG1IP, PUS3, PUS7, PWWP2A, PYCR2, PYGO2, QDPR, QNG1, QRFP, QTRT2, R3HDM1, RAB15, RAB31, RAB36, RAB3B, RABEPK, RABGGTB, RABL6, RACK1, RAD18, RAD21, RAD23B, RAD50, RAD51, RAD51AP1,
RAD51B, RAD54B, RAD54L, RAD9A, RADX, RAE1, RAI14, RALGPS2, RANBP17, RANGRF, RAP1GAP, RAPGEF3, RAPGEF6, RASA1, RASA2, RASAL2, RASGRF1, RBBP7, RBL1, RBM10, RBM38, RBM8A, RBMX2, RBPJ, RBPMS2,
RCC1, RECQL4, REEP6, REPIN1, REPS1, RFC2, RFC3, RFC4, RFTN2, RFX5, RFX8, RGS14, RGS16, RGS3, RGS8, RIF1, RILPL2, RIMS2, RIPOR2, RIPOR3, RIPPLY1, RITA1, RNASEH1, RNASEH2A, RNASEH2C,
RNF126, RNF144B, RNF182, RNF183, RNF223, RNF227, RNF43, RNMT, RORB, RP1L1, RPA2, RPAIN, RPAP3, RPF2, RPL12, RPL14, RPL21, RPL24, RPL26, RPL27A, RPL30, RPL35A, RPL36, RPL36A, RPL8,
RPLP2, RPP30, RPP40, RPS13, RPS15, RPS25, RPS26, RPS27A, RPS28, RPS29, RPS6KA2, RPS8, RPSA, RRAGB, RRN3, RRP15, RRP1B, RRP9, RSBN1, RSL1D1, RTCA, RTKN2, RTL5, RTTN, RUNDC3A,
RUNX3, RUVBL1, RUVBL2, RYR1, SACK1G, SAMD11, SAMD12, SAP30L, SAPCD2, SAXO6, SBF1, SCARB1, SCG2, SCLT1, SCRIB, SCRN1, SDC2, SDHB, SEC61A2, SELE, SEMA4D, SEMA7A, SENP2, SEPTIN3, SEPTIN9,
SERP2, SERPINB2, SERPIND1, SERTAD2, SETDB1, SF1, SFI1, SFXN5, SGMS2, SGO1, SGO2, SH2D5, SH3BGRL2, SH3BP1, SH3BP2, SH3KBP1, SHANK3, SHLD2, SHMT1, SHMT2, SHROOM2, SIM2, SIMC1, SIX1, SIX4,
SKA1, SKA3, SLBP, SLC13A5, SLC14A1, SLC16A2, SLC16A3, SLC17A8, SLC1A5, SLC1A7, SLC20A1, SLC20A2, SLC24A5, SLC25A13, SLC25A39, SLC29A2, SLC30A4, SLC35D1, SLC35G2, SLC38A1, SLC39A14, SLC39A8, SLC4A8, SLC5A12, SLC6A17,
SLC9A2, SLCO3A1, SLF1, SLIT2, SLITRK6, SMC1A, SMC3, SMC4, SMC5, SMCHD1, SMS, SMU1, SNRPA1, SNRPF, SNTB1, SNX9, SOBP, SOCS1, SOCS3, SOCS5, SORCS2, SOS1, SOX12, SOX13, SOX2,
SOX7, SP5, SPACA9, SPAG5, SPATA45, SPINK2, SPIRE2, SPNS2, SPOPL, SPOUT1, SPRED3, SPRY4, SRPK1, SRSF12, ST13, STAB1, STAC2, STC1, STEAP3, STIL, STING1, STK10, STK33, STN1, STOML2,
STYK1, SUN3, SUPV3L1, SUSD4, SUV39H1, SUV39H2, SV2A, SYCP1, SYN1, SYNJ2, SYT12, SYT4, SYT6, TACC3, TADA2A, TAF4B, TAF5, TAF6, TAFA2, TAGAP, TAMM41, TANC2, TARS2, TAS1R2, TBC1D31,
TBC1D9, TCF20, TCF24, TCF7, TCIRG1, TCOF1, TDP1, TDRD9, TDRP, TEDC2, TEKT1, TENM4, TERF1, TERT, TEX10, TEX9, TFAM, TFAP4, TFDP2, TGFBR3, TGIF1, THBS3, THOC5, THOP1, TIAM1,
TICRR, TIGIT, TIMELESS, TIMM10, TIMM17B, TIMM8A, TIMP1, TLCD4, TLX3, TMA16, TMEM107, TMEM11, TMEM158, TMEM179, TMEM18, TMEM200A, TMEM200B, TMEM201, TMEM237, TMEM271, TMEM39A, TMEM51, TMEM68, TMEM74, TNC,
TNFSF12, TNNI3, TOMM70, TOP2A, TOPBP1, TPD52L1, TPM2, TPST1, TPX2, TRAIP, TRERF1, TRIB1, TRIM46, TRIM6, TRIM66, TRIP13, TRMT1, TRMT11, TRMT112, TRMT13, TROAP, TRPA1, TSEN2, TSPAN1, TSPAN11,
TSPAN12, TSPOAP1, TSPYL2, TSPYL5, TTC23L, TTC9, TTK, TTPA, TUBA8, TUBB6, TUBE1, TUBG1, TWIST1, TXLNB, TXNDC2, UBE2C, UBE2T, UBE2U, UBQLN2, UBXN11, UCHL3, UHRF1, UNC13C, UNC93B1, UNG,
UPF3B, UPP1, USP21, USP37, USP44, USP45, USP7, UTP11, UTP15, UTP4, UXS1, VAPA, VARS1, VCAN, VCF2, VCPKMT, VGLL2, VMA12, VPS11, VPS16, WARS2, WASF1, WDR12, WDR36, WDR43,
WDR55, WDR74, WDR89, WEE1, WNT10B, WNT5B, WNT7A, WRAP53, XAF1, XK, XPOT, XRCC1, XRCC6, XTBD1, YY2, ZAN, ZBTB48, ZC3H12B, ZCCHC10, ZCCHC2, ZCCHC24, ZCCHC3, ZCWPW1, ZDHHC15, ZDHHC21,
ZFAND4, ZFP69, ZMYND19, ZNF142, ZNF205, ZNF280C, ZNF365, ZNF367, ZNF511, ZNF770, ZNHIT6, ZPR1, ZSWIM1, ZWILCH, ZZZ3
